Gene list: BRD-K57502201
Species: Homo sapiens
Database: Harmonizome dataset LINCS L1000 CMAP Chemical Perturbation Consensus Signatures
Set type: small molecule perturbation
Association: gene-small molecule associations by differential expression of gene following small molecule perturbation
Measurement: gene expression by L1000 assay

Increased expression (225):
GJA4, CHD7, DCP1A, KCNIP2, SGPL1, SIK2, DSC2, PTPN6, SLAMF8, CH25H, ZNF423, RPL11, SEC24C, RIN2, FZD1, RGL1, ZBTB43, MAP4, TAF1D, SASH1, FBLN2, IL22, TPPP, KIF5A, GAREM1,
RARRES2, MPPE1, CST3, FTO, BIN3, HACL2, INTS9, EDEM2, ACVR2B, LAMA2, FMO2, SEC31B, POU2F1, WNT2, RPLP2, RNF19B, SERPINA1, STAT5A, RPL35A, NOP53, SLC39A8, CXCL14, NNMT, FZD4, PAOX,
CD226, NRIP1, MOCS1, RPL13, CORO1B, HTR3A, LRCH1, ITPKC, TRIM66, NFKBIA, AIM2, RPL13A, SEM1, TCN1, GOLIM4, ENTPD4, ITIH5, R3HCC1, DOLK, PIGZ, RPL36, C3, CCL22, F13A1, EGFL6,
ZHX2, PHLPP1, CUEDC2, RPS3, SLC27A2, DNPEP, VWA8, ARHGAP15, CCN3, RAB8A, BATF3, UBXN1, AFG3L2, MEOX1, PAX2, GAS7, KIF1B, BABAM1, FUZ, USP19, P2RY6, ST6GALNAC2, MIR124-1HG, MSANTD2, UNC13A,
SOX4, TMEM176B, MEOX2, FGF9, OCA2, USP20, ZNF592, DYNC1LI2, ADCK2, CCDC25, CELF2, PDE1A, ASXL1, KIF13B, PPA1, NDST2, ASAH1, TRIM8, CCL13, CNNM2, ARHGEF5, LSM5, TMEM140, HEY2, C8orf44,
CDS2, HOXB7, DDX54, C6orf47, CELF3, RNLS, SFRP4, LILRB4, BLK, DYNLL1, RAB38, ZNF91, RRAGC, MTUS1, OGDHL, UCP2, RBBP8, HPSE2, ZNF444, HS1BP3, POLA1, HOXB5, TMEM212, SERPINB4, GAB2,
PROS1, RNF122, MAPK13, MC1R, RBM19, FKBP1B, PTCH1, KXD1, CCL19, TP53TG5, UNC45A, PLTP, FBXO2, IGF1, HEY1, TBC1D16, TEC, RETREG2, AMPH, PSME3IP1, NDUFV1, EPB41L3, PSTPIP1, PLA2G2D, RPS27A,
SPRY2, CLDN3, BIN1, EGFR, BCKDHA, PFDN4, SFXN3, NFAT5, PCBD1, FBXO21, APC2, APOL2, MBD1, RPS27L, RPL35, SHLD2, CEP162, FMO4, PLCD1, USP14, ZNF536, CAMLG, ACVR1, SMARCD1, HDAC6,
LAX1, BCL2, LETMD1, PNMA2, PALM, NADSYN1, RBM17, ZDHHC18, FBXW4P1, ATXN2, GSTK1, ACKR3, TMEM243, LRP8, ABHD14A, RPRD2, POLH, P2RY14, BTN2A3P, ZBTB44, NOP14, SVEP1, CBR3, RNF39, DYNC2LI1

Decreased expression (316):
CTAGE11P, GLOD4, SMG7-AS1, ARNT2, GPC5, CACNA1C, CDON, TBX5, AVPR2, PROP1, P3H2, SLC14A1, TCP10L3, COL19A1, MYH4, PLA2G5, TRIM46, KCNMA1, RPS6KA6, DLK2, PLEKHA2, TPTE, AZGP1P1, SLC8A1, TCF21,
PPP1R2C, PPAT, MCHR1, TSPAN2, SEC14L4, GHRH, HRH4, RAB30, SIM2, EXT1, PEX11A, ZNF471, MORC3, FOXE3, HDAC2, JPH2, EPHA5, KCNK2, PRELID3B, CAV1, PAPOLB, HCN4, TAF7L, POU2F3, CYP39A1,
FKBP1A, KCNH1, TRA2B, ZNF204P, MRPS10, PAQR5, AMBN, PKD1, AFF4, CA5BP1, HS3ST3B1, SLC30A4, SNRPD3, TAB1, CCR3, CAMK1G, PAX9, RFNG, HIRA, TFAP2A, RSPH6A, ST13, LRIT1, BTNL2, FCN2,
SNX16, TNNI3K, NDST4, OAZ3, ZNF41, AP4E1, CD2AP, BUB1B, GCNT2, ASIC3, IL23A, ANKH, LPA, INTS7, UCP1, TP53AIP1, FBXL5, KRT81, ATXN10, UXS1, DRG1, TRAPPC11, SSX7, TAS2R3, TUG1,
UTP6, SLC7A5, PHKA1, PGK1, OPRK1, MINAR1, LINC00939, GRID2, GTF2A1, MAGEC3, NEK2, KIRREL1, TMEM158, MC3R, TENM1, CRYBA2, RAB9BP1, SLC25A17, DLG2, TMEM147-AS1, CACNG1, PLAC1, GUCY2D, ADGRB2, MEPE,
AQP2, DUSP21, TRIM3, H2BC17, ZNF674, WNT5B, DGKE, SLC11A1, MTARC2, ADIPOR1, MTMR8, SLC25A22, GPR25, CNKSR2, ZNF215, SEC14L1P1, RPUSD2, RBFOX2, IGFBP3, IVNS1ABP, CDADC1, SOX14, ATP4B, MTHFD2L, B3GALT1,
EDDM3B, OR2J2, OR3A1, EHBP1L1, SPATA6L, CDY1, HNRNPA3P1, DGKA, UNG, DMP1, METTL16, OTUD7B, CNGA1, COL4A2, USP27X, UBE2G1, PLAAT1, ZNF549, NDST3, AFAP1, LPAL2, GCM2, ARFIP1, NIPAL3, CRYGA,
TUBG2, COLEC10, TECTA, RABEP1, ACTL6A, GLRA3, MPHOSPH6, SEMA3E, OR2J3, TLX3, MAPK1, VNN2, CDH13, KCNH2, ANKEF1, PRDM13, DLX4, MED20, GRM7, UTF1, MIEF1, FGF5, ENTPD5, HBE1, RFPL1,
MTMR7, PTGES3, HCRTR1, DOT1L, CNNM1, MARS1, ASB4, SLC22A4, KDELR2, ITGB6, MIR600HG, CA10, NEU3, CDH7, SV2B, GRAMD1B, SH3TC1, PAX4, CRISP2, DNASE2B, NR0B1, TAF7, KRT12, ACAP2, HAX1,
LHFPL2, RABIF, KREMEN2, B3GALT2, HTR7P1, ERBIN, TOP3B, MT3, AMELX, PRAMEF11, BMPR1B, EFCC1, NRAP, MGST2, ZNF177, EMC1, H4C7, KCNV2, CSF3R, SLC4A3, SOX30, CENPBD2P, SRSF3, H1-2, CETP,
PDE6C, ERN1, ADRB1, ITGB1BP2, CADM4, POPDC3, CACNA2D1, ATP4A, DYNLT1, MAGEB1, UBE2D3, ZNF280D, P2RX2, YME1L1, FST, NR1I3, SLC25A20, ASPHD1, UMOD, TDRD1, FBXO24, NPAP1, NAA50, SERP1, USP10,
MMP20, RAD23B, TNP2, MAGEC1, DHFRP3, HMGN1, PTPRJ, EN1, TGFB2, GABRR1, MAP3K7CL, PDE5A, CKAP4, ZBTB6, TAGLN2, ZNF208, TEX2, TUBAL3, CTPS1, GNRH2, KLHDC8A, HNRNPH1, PTPN13, GATA4, PSG3,
TFRC, RINT1, DPY19L2P2, ALDH9A1, SLITRK3, GAPDHS, ZNF214, GABRB2, ING2, MAGIX, FAM169A, KCNE1, POLE, PPY2P, CCT2, KPNA1
